Gene list: BRD-K92571446_WZ-3105_HS578T_3_h_10_um
Species: Homo sapiens
Database: Harmonizome dataset LINCS L1000 CMAP Signatures of Differentially Expressed Genes for Small Molecules
Set type: small molecule perturbation
Association: gene-small molecule associations by differential expression of gene following small molecule perturbation
Measurement: gene expression by L1000 assay

Increased expression (63):
- 1060P11.3
- A2M (alpha-2-macroglobulin)
- ABAT (4-aminobutyrate aminotransferase)
- ADD3 (adducin 3)
- ALCAM (activated leukocyte cell adhesion molecule)
- ANKRD10 (ankyrin repeat domain 10)
- ASPN (asporin)
- ASS1 (argininosuccinate synthase 1)
- BABAM2 (BRISC and BRCA1 A complex member 2)
- BEX3 (brain expressed X-linked 3)
- BLNK (B cell linker)
- C3 (complement C3)
- CA2 (carbonic anhydrase 2)
- CERS6 (ceramide synthase 6)
- CFB (complement factor B)
- CHI3L1 (chitinase 3 like 1)
- CLU (clusterin)
- COL11A1 (collagen type XI alpha 1 chain)
- COL3A1 (collagen type III alpha 1 chain)
- COL5A2 (collagen type V alpha 2 chain)
- CREG1 (cellular repressor of E1A stimulated genes 1)
- CSNK2A2 (casein kinase 2 alpha 2)
- CXCL2 (C-X-C motif chemokine ligand 2)
- CXCL3 (C-X-C motif chemokine ligand 3)
- CYFIP1 (cytoplasmic FMR1 interacting protein 1)
- EIF5A (eukaryotic translation initiation factor 5A)
- FABP1 (fatty acid binding protein 1)
- GALNT12 (polypeptide N-acetylgalactosaminyltransferase 12)
- GATM (glycine amidinotransferase)
- GPX1 (glutathione peroxidase 1)
- GSN (gelsolin)
- HLA-DQA1 (major histocompatibility complex, class II, DQ alpha 1)
- ITGBL1 (integrin subunit beta like 1)
- LRRC17 (leucine rich repeat containing 17)
- ME2 (malic enzyme 2)
- MEF2C (myocyte enhancer factor 2C)
- MMP9 (matrix metallopeptidase 9)
- MXRA5 (matrix remodeling associated 5)
- NID2 (nidogen 2)
- ORM1 (orosomucoid 1)
- PADI2 (peptidyl arginine deiminase 2)
- PLAT (plasminogen activator, tissue type)
- PRDX3 (peroxiredoxin 3)
- PRKAR2B (protein kinase cAMP-dependent type II regulatory subunit beta)
- PSIP1 (PC4 and SRSF1 interacting protein 1)
- PTN (pleiotrophin)
- PTPRD (protein tyrosine phosphatase receptor type D)
- RAB13 (RAB13, member RAS oncogene family)
- RAP2A (RAP2A, member of RAS oncogene family)
- RARRES1 (retinoic acid receptor responder 1)
- RRAGD (Ras related GTP binding D)
- SEL1L3 (SEL1L family member 3)
- SERPINE2 (serpin family E member 2)
- SPP1 (secreted phosphoprotein 1)
- SRPX (sushi repeat containing protein X-linked)
- SULT1A1 (sulfotransferase family 1A member 1)
- SULT1C2 (sulfotransferase family 1C member 2)
- TBX2 (T-box transcription factor 2)
- THY1 (Thy-1 cell surface antigen)
- TMEM45A (transmembrane protein 45A)
- TNFSF10 (TNF superfamily member 10)
- VAV3 (vav guanine nucleotide exchange factor 3)
- XIST (X inactive specific transcript)

Decreased expression (138):
- ADM (adrenomedullin)
- MCL1 (MCL1 apoptosis regulator, BCL2 family member)
- GATA2 (GATA binding protein 2)
- CCNF (cyclin F)
- KLHL21 (kelch like family member 21)
- SERTAD2 (SERTA domain containing 2)
- JUN (Jun proto-oncogene, AP-1 transcription factor subunit)
- SLC38A2 (solute carrier family 38 member 2)
- DKK1 (dickkopf Wnt signaling pathway inhibitor 1)
- PPP1R15A (protein phosphatase 1 regulatory subunit 15A)
- DNAJB1 (DnaJ heat shock protein family (Hsp40) member B1)
- AMOTL2 (angiomotin like 2)
- ZFP36L2 (ZFP36 like 2 zinc finger CCCH-type)
- XBP1 (X-box binding protein 1)
- FEM1B (fem-1 homolog B)
- TMEM70 (transmembrane protein 70)
- GEM (GTP binding protein overexpressed in skeletal muscle)
- DDIT4 (DNA damage inducible transcript 4)
- RBM15 (RNA binding motif protein 15)
- ARID5B (AT-rich interaction domain 5B)
- SUV39H1 (SUV39H1 histone lysine methyltransferase)
- HOXA5 (homeobox A5)
- SLC2A1 (solute carrier family 2 member 1)
- NGDN (neuroguidin)
- TACSTD2 (tumor associated calcium signal transducer 2)
- EDN1 (endothelin 1)
- CDKN2AIP (CDKN2A interacting protein)
- E2F3 (E2F transcription factor 3)
- NIBAN1 (niban apoptosis regulator 1)
- ETS2 (ETS proto-oncogene 2, transcription factor)
- SLC19A2 (solute carrier family 19 member 2)
- ADAMTS1 (ADAM metallopeptidase with thrombospondin type 1 motif 1)
- IER5 (immediate early response 5)
- GDF15 (growth differentiation factor 15)
- MYC (MYC proto-oncogene, bHLH transcription factor)
- ID1 (inhibitor of DNA binding 1)
- AURKA (aurora kinase A)
- PELO (pelota mRNA surveillance and ribosome rescue factor)
- KDM3A (lysine demethylase 3A)
- TGIF1 (TGFB induced factor homeobox 1)
- JUND (JunD proto-oncogene, AP-1 transcription factor subunit)
- RNF139 (ring finger protein 139)
- HES1 (hes family bHLH transcription factor 1)
- EIF4A1 (eukaryotic translation initiation factor 4A1)
- MAFB (MAF bZIP transcription factor B)
- VEZF1 (vascular endothelial zinc finger 1)
- SOCS5 (suppressor of cytokine signaling 5)
- TES (testin LIM domain protein)
- RIN2 (Ras and Rab interactor 2)
- INSIG1 (insulin induced gene 1)
- SERPINB2 (serpin family B member 2)
- TICAM1 (TIR domain containing adaptor molecule 1)
- KLHL9 (kelch like family member 9)
- H2AX (H2A.X variant histone)
- TP53BP2 (tumor protein p53 binding protein 2)
- LDLR (low density lipoprotein receptor)
- CCL2 (C-C motif chemokine ligand 2)
- IRS2 (insulin receptor substrate 2)
- KLF6 (KLF transcription factor 6)
- CDKN1B (cyclin dependent kinase inhibitor 1B)
- TUFT1 (tuftelin 1)
- BASP1 (brain abundant membrane attached signal protein 1)
- CDCA4 (cell division cycle associated 4)
- DUSP7 (dual specificity phosphatase 7)
- TRD (T cell receptor delta locus)
- SPRY2 (sprouty RTK signaling antagonist 2)
- NXT1 (nuclear transport factor 2 like export factor 1)
- BHLHE40 (basic helix-loop-helix family member e40)
- CCNA2 (cyclin A2)
- GADD45A (growth arrest and DNA damage inducible alpha)
- MAPK6 (mitogen-activated protein kinase 6)
- AQP3 (aquaporin 3 (Gill blood group))
- LRIG1 (leucine rich repeats and immunoglobulin like domains 1)
- TRDV3 (T cell receptor delta variable 3)
- NET1 (neuroepithelial cell transforming 1)
- BTG1 (BTG anti-proliferation factor 1)
- CEBPB (CCAAT enhancer binding protein beta)
- NFKBIA (NFKB inhibitor alpha)
- FASTKD5 (FASTK mitochondrial RNA regulator 5)
- H3-3B (H3.3 histone B)
- SH3BP4 (SH3 domain binding protein 4)
- ZNF217 (zinc finger protein 217)
- TSC22D2 (TSC22 domain family member 2)
- ARL4A (ARF like GTPase 4A)
- YRDC (yrdC N6-threonylcarbamoyltransferase domain containing)
- WEE1 (WEE1 G2 checkpoint kinase)
- EIF5 (eukaryotic translation initiation factor 5)
- ADRB2 (adrenoceptor beta 2)
- PIM1 (Pim-1 proto-oncogene, serine/threonine kinase)
- RLF (RLF zinc finger)
- TSPYL5 (TSPY like 5)
- RYBP (RING1 and YY1 binding protein)
- KBTBD2 (kelch repeat and BTB domain containing 2)
- KLF4 (KLF transcription factor 4)
- HSPB8 (heat shock protein family B (small) member 8)
- TM4SF1 (transmembrane 4 L six family member 1)
- JUNB (JunB proto-oncogene, AP-1 transcription factor subunit)
- PTGER4 (prostaglandin E receptor 4)
- RRS1 (regulator of ribosome synthesis 1)
- ZCCHC2 (zinc finger CCHC-type containing 2)
- ID2 (inhibitor of DNA binding 2)
- SOX4 (SRY-box transcription factor 4)
- IER2 (immediate early response 2)
- TFAP2C (transcription factor AP-2 gamma)
- DLC1 (DLC1 Rho GTPase activating protein)
- SPHK1 (sphingosine kinase 1)
- BAG5 (BAG cochaperone 5)
- ZW10 (zw10 kinetochore protein)
- FOSL1 (FOS like 1, AP-1 transcription factor subunit)
- ZFP36L1 (ZFP36 like 1 zinc finger CCCH-type)
- NRIP1 (nuclear receptor interacting protein 1)
- NKX3-1 (NK3 homeobox 1)
- SDC4 (syndecan 4)
- KAT6A (lysine acetyltransferase 6A)
- ATXN7 (ataxin 7)
- ARL4C (ARF like GTPase 4C)
- BCL6 (BCL6 transcription repressor)
- ADO (2-aminoethanethiol dioxygenase)
- DUSP1 (dual specificity phosphatase 1)
- GREM1 (gremlin 1, DAN family BMP antagonist)
- CDC25A (cell division cycle 25A)
- MYBL1 (MYB proto-oncogene like 1)
- TIPARP (TCDD inducible poly(ADP-ribose) polymerase)
- SMAD7 (SMAD family member 7)
- TGFBR3 (transforming growth factor beta receptor 3)
- BAMBI (BMP and activin membrane bound inhibitor)
- NR3C1 (nuclear receptor subfamily 3 group C member 1)
- FZD7 (frizzled class receptor 7)
- KLF11 (KLF transcription factor 11)
- HMOX1 (heme oxygenase 1)
- CITED2 (Cbp/p300 interacting transactivator with ED-rich tail 2)
- PFKP (phosphofructokinase, platelet)
- ZFAND5 (zinc finger AN1-type containing 5)
- SMAD3 (SMAD family member 3)
- GRWD1 (glutamate rich WD repeat containing 1)
- SAP30 (Sin3A associated protein 30)
- MAFF (MAF bZIP transcription factor F)
- GADD45B (growth arrest and DNA damage inducible beta)
